Silenced gene: BTG1
Species: Homo sapiens
Database: CM4AI KOLF21J CRISPRi Gene Perturbation Atlas, Harmonizome

Up-regulated genes (232):
TMEM272, LRCH2, EPHB3, GIPC3, ANKRD63, CUL2, TBC1D10C, PAG1, TRH, PCDHA8, RAMP3, STMND1, MYZAP, ESPNL, TTC16, CLEC3A, FAM187B, DNAAF8, ABCC12, PTPRQ, PCDHB14, NPY1R, CRX, ARHGEF28, WSCD2,
ZNF99, OOSP3, PRR23A, SLA2, MSTO1, ISL1, ANGPTL5, GGN, HLA-DPA1, GDNF, CD27, VWA3A, KLK3, GRIN1, PANK4, DNAAF6, DMRTC1B, GRID2, PGA5, AQP5, KRT80, CD1D, SDR9C7, NOTCH2NLB, SOX30,
TBC1D25, ATP5PD, DBH, CRTAP, COMMD10, TMEM217, CNTN6, TAB3, LPO, CTXND1, RAPGEFL1, POU2F3, MYPOP, NYX, DDI2, C8G, FITM1, MAGED4, SMPD1, HPSE, CADM1, NIBAN3, SYCP1, KIF1C, PHACTR4,
GMNC, CNNM3, PADI1, PCDHGB5, PHC1, PDE8B, CASQ2, DUSP13B, RGPD3, TRAPPC11, COLEC11, PCDHGA12, FUT5, SCT, SPINK6, GYPB, ABHD14A, ALX4, SLC25A41, PLVAP, ACIN1, PHKA1, APOC2, PALD1, PCDHA2,
ENTPD8, MBOAT4, CCDC27, CDH15, VSTM2A, CRYGN, KRTAP13-4, MIA, CA5A, PAQR6, MSMP, CFP, NFIX, NTRK1, CFAP206, LDHA, TIPE1, ARL13A, RXRG, AMH, TAS2R13, DEFB124, EDAR, SPIC, PTPN22,
NFATC1, FBLN7, OR4D9, KHDC1L, RFTN2, HSD17B13, FNDC3A, THSD8, RCAN3, SPDYE2B, MUC20, GMFG, RTL5, MYH2, EXOC1L, GCNT3, CALR3, CREG2, ANKRD2, FAM181B, CPZ, TTC36, CIITA, KLHL6, GJA5,
PTP4A1, GJA9, REM2, ADAM29, GPRASP1, PLIN4, OR3A1, CLIP4, PRSS33, AKR1B10, SORCS1, THBD, MRPL45, CRTAC1, PMP2, ETFDH, MAP3K19, FOXP3, TRPV6, ABCG2, CACNA1F, SLC11A1, ATN1, PRSS53, SLC17A8,
C2CD4D, SELPLG, OPRL1, ECM1, SH2D6, RGPD4, SPRYD4, MACROH2A2, VTI1A, CADPS, STARD6, UCP1, ROM1, YWHAG, SLC17A3, RAPGEF5, COL9A2, SCRT2, OTUD6A, COL6A5, NRM, SHLD3, DUSP26, COL19A1, IL5,
GPR68, ANXA2R, ARHGAP11B, MEPE, ANGPTL4, MUC7, LARS2, STMP1, CABP4, RBBP8NL, SIGLEC11, HSPB6, ACTL8, PRSS22, PPARGC1A, LRRC4C, TM4SF19, BTBD16, BGN, SYT5, NCR3, TCAF2, FCAR, CEBPE, INHBC,
ISLR, HHATL, WNT16, SP100, BTN1A1, SYCP2, CCDC170
